CRCGN009_HEPG2_24H:A04
Homo sapiens, Harmonizome dataset Carcinogenome Chemical Perturbation Carcinogenicity Signatures

DMSO perturbation at 24 h in HEPG2 (Carcinogenome)

Set type: small molecule perturbation
Association: gene-small molecule perturbation associations by differential expression of gene following small molecule perturbation
Measurement: gene expression by L1000 assay

Increased expression (28):
- MAP7 (microtubule associated protein 7)
- CYCS (cytochrome c, somatic)
- HOXA10 (homeobox A10)
- GPER1 (G protein-coupled estrogen receptor 1)
- UBQLN2 (ubiquilin 2)
- AMDHD2 (amidohydrolase domain containing 2)
- MYLK (myosin light chain kinase)
- TATDN2 (TatD DNase domain containing 2)
- MAP3K4 (mitogen-activated protein kinase kinase kinase 4)
- RPS6KA1 (ribosomal protein S6 kinase A1)
- MLLT11 (MLLT11 transcription factor 7 cofactor)
- RPL39L (ribosomal protein L39 like)
- P4HTM (prolyl 4-hydroxylase, transmembrane)
- DIPK1A (divergent protein kinase domain 1A)
- BACE2 (beta-secretase 2)
- MOK (MOK protein kinase)
- VPS28 (VPS28 subunit of ESCRT-I)
- LCN2 (lipocalin 2)
- LSR (lipolysis stimulated lipoprotein receptor)
- CLPX (caseinolytic mitochondrial matrix peptidase chaperone subunit X)
- SRC (SRC proto-oncogene, non-receptor tyrosine kinase)
- INTS3 (integrator complex subunit 3)
- ELAC2 (elaC ribonuclease Z 2)
- POLE2 (DNA polymerase epsilon 2, accessory subunit)
- POLA2 (DNA polymerase alpha 2, accessory subunit)
- LOC122526780 (uncharacterized LOC122526780)
- HOXA10-HOXA9 (HOXA10-HOXA9 readthrough)
- RPS6KB1 (ribosomal protein S6 kinase B1)

Decreased expression (21):
- TLR4 (toll like receptor 4)
- GNAS (GNAS complex locus)
- ZNF586 (zinc finger protein 586)
- UGDH (UDP-glucose 6-dehydrogenase)
- VAT1 (vesicle amine transport 1)
- TCEAL4 (transcription elongation factor A like 4)
- RPS4Y1 (ribosomal protein S4 Y-linked 1)
- ITFG1 (integrin alpha FG-GAP repeat containing 1)
- CDC20 (cell division cycle 20)
- FBXL12 (F-box and leucine rich repeat protein 12)
- DHRS7 (dehydrogenase/reductase 7)
- ATP6V1D (ATPase H+ transporting V1 subunit D)
- IARS2 (isoleucyl-tRNA synthetase 2, mitochondrial)
- PKIG (cAMP-dependent protein kinase inhibitor gamma)
- CD320 (CD320 molecule)
- SLC7A5 (solute carrier family 7 member 5)
- FBXO7 (F-box protein 7)
- SRRD (SRR1 domain containing)
- SLC35F2 (solute carrier family 35 member F2)
- MAPK13 (mitogen-activated protein kinase 13)
- HMGCS1 (3-hydroxy-3-methylglutaryl-CoA synthase 1)
